Organism: Homo sapiens
Source: Harmonizome dataset LINCS L1000 CMAP Signatures of Differentially Expressed Genes for Small Molecules
Set type: small molecule perturbation
Association: gene-small molecule associations by differential expression of gene following small molecule perturbation
Measurement: gene expression by L1000 assay

Increased expression (22):
- AREG (amphiregulin)
- ATP2B1 (ATPase plasma membrane Ca2+ transporting 1)
- C6orf62 (chromosome 6 open reading frame 62)
- CCL2 (C-C motif chemokine ligand 2)
- CCNA2 (cyclin A2)
- CETN2 (centrin 2)
- CLIC4 (CLIC family member 4)
- CYP51A1 (cytochrome P450 family 51 subfamily A member 1)
- DDIT4 (DNA damage inducible transcript 4)
- GPRC5A (G protein-coupled receptor class C group 5 member A)
- ID1 (inhibitor of DNA binding 1)
- INSIG1 (insulin induced gene 1)
- KLF6 (KLF transcription factor 6)
- LDLR (low density lipoprotein receptor)
- LSS (lanosterol synthase)
- MSMO1 (methylsterol monooxygenase 1)
- PTX3 (pentraxin 3)
- SCD (stearoyl-CoA desaturase)
- SLC38A1 (solute carrier family 38 member 1)
- SLC7A11 (solute carrier family 7 member 11)
- SQLE (squalene epoxidase)
- TUBB6 (tubulin beta 6 class V)

Decreased expression (14):
SPINK1, CLTB, NT5DC2, RFC2, VGLL4, BCL6, HAT1, IRS2, RHOBTB3, TCN1, LIG1, CDC25A, SLC39A14, SPR

Gene list: BRD-K82823804_PD 407824_VCAP_6.0_h_10.0_um
